Gene list: loperamide-2033
Species: Homo sapiens
Database: Harmonizome dataset CMAP Signatures of Differentially Expressed Genes for Small Molecules
Set type: small molecule perturbation
Association: gene-small molecule associations by differential expression of gene following small molecule perturbation
Measurement: gene expression by microarray

Increased expression (99):
- KIR2DL3 (killer cell immunoglobulin like receptor, two Ig domains and long cytoplasmic tail 3)
- ICAM2 (intercellular adhesion molecule 2)
- DGCR8 (DGCR8 microprocessor complex subunit)
- WDR48 (WD repeat domain 48)
- ZNF500 (zinc finger protein 500)
- SRCAP (Snf2 related CREBBP activator protein)
- LINC03124 (long independently transcribed non-coding RNA 3124)
- IDH3G (isocitrate dehydrogenase (NAD(+)) 3 non-catalytic subunit gamma)
- GIMAP5 (GTPase, IMAP family member 5)
- CDC42EP4 (CDC42 effector protein 4)
- GABRB2 (gamma-aminobutyric acid type A receptor subunit beta2)
- LRRK1 (leucine rich repeat kinase 1)
- PDE1C (phosphodiesterase 1C)
- MASP2 (MBL associated serine protease 2)
- PHEX (phosphate regulating endopeptidase X-linked)
- RASL11B (RAS like family 11 member B)
- CTSE (cathepsin E)
- CFLAR (CASP8 and FADD like apoptosis regulator)
- CD82 (CD82 molecule)
- ARSB (arylsulfatase B)
- CETN1 (centrin 1)
- HFE (homeostatic iron regulator)
- ZNF783 (zinc finger protein 783)
- USF2 (upstream transcription factor 2, c-fos interacting)
- EPHB2 (EPH receptor B2)
- PLS1 (plastin 1)
- PTGS2 (prostaglandin-endoperoxide synthase 2)
- ADORA1 (adenosine A1 receptor)
- GON4L (gon-4 like)
- EHD1 (EH domain containing 1)
- NOVA1 (NOVA alternative splicing regulator 1)
- TREM1 (triggering receptor expressed on myeloid cells 1)
- NFYA (nuclear transcription factor Y subunit alpha)
- FZD4 (frizzled class receptor 4)
- ETV5 (ETS variant transcription factor 5)
- LTB4R (leukotriene B4 receptor)
- SECISBP2L (SECIS binding protein 2 like)
- MARK4 (microtubule affinity regulating kinase 4)
- TCF7L2 (transcription factor 7 like 2)
- CIITA (class II major histocompatibility complex transactivator)
- SRR (serine racemase)
- DECR1 (2,4-dienoyl-CoA reductase 1)
- BICRA (BRD4 interacting chromatin remodeling complex associated protein)
- MCHR1 (melanin concentrating hormone receptor 1)
- ITGAM (integrin subunit alpha M)
- B3GAT3 (beta-1,3-glucuronyltransferase 3)
- RHPN1-AS1 (RHPN1 antisense RNA 1)
- MYT1 (myelin transcription factor 1)
- CRY2 (cryptochrome circadian regulator 2)
- YLPM1 (YLP motif containing 1)
- DAO (D-amino acid oxidase)
- ADARB1 (adenosine deaminase RNA specific B1)
- ROBO4 (roundabout guidance receptor 4)
- INPP4A (inositol polyphosphate-4-phosphatase type I A)
- ELMO2 (engulfment and cell motility 2)
- BCL7A (BAF chromatin remodeling complex subunit BCL7A)
- FGFR1 (fibroblast growth factor receptor 1)
- CWF19L1 (CWF19 like cell cycle control factor 1)
- TJAP1 (tight junction associated protein 1)
- HTR6 (5-hydroxytryptamine receptor 6)
- TBL1X (transducin beta like 1 X-linked)
- RIN3 (Ras and Rab interactor 3)
- ZNF444 (zinc finger protein 444)
- LILRB3 (leukocyte immunoglobulin like receptor B3)
- RELB (RELB proto-oncogene, NF-kB subunit)
- NHEJ1 (non-homologous end joining factor 1)
- CHRNE (cholinergic receptor nicotinic epsilon subunit)
- PECAM1 (platelet and endothelial cell adhesion molecule 1)
- CCNG2 (cyclin G2)
- QTRT1 (queuine tRNA-ribosyltransferase catalytic subunit 1)
- SLC4A4 (solute carrier family 4 member 4)
- MEF2D (myocyte enhancer factor 2D)
- GDF11 (growth differentiation factor 11)
- SEZ6L (seizure related 6 homolog like)
- PIDD1 (p53-induced death domain protein 1)
- VAC14 (VAC14 component of PIKFYVE complex)
- RABGAP1L (RAB GTPase activating protein 1 like)
- UGGT2 (UDP-glucose glycoprotein glucosyltransferase 2)
- TNFAIP2 (TNF alpha induced protein 2)
- DNAJC4 (DnaJ heat shock protein family (Hsp40) member C4)
- NQO1 (NAD(P)H quinone dehydrogenase 1)
- COG5 (component of oligomeric golgi complex 5)
- TMF1 (TATA element modulatory factor 1)
- CHRNB2 (cholinergic receptor nicotinic beta 2 subunit)
- CLIC5 (CLIC family member 5)
- KLHL18 (kelch like family member 18)
- ABCD4 (ATP binding cassette subfamily D member 4)
- MVK (mevalonate kinase)
- IL22RA1 (interleukin 22 receptor subunit alpha 1)
- TSNAXIP1 (translin associated factor X interacting protein 1)
- MMP17 (matrix metallopeptidase 17)
- SBNO2 (strawberry notch homolog 2)
- HSF2BP (heat shock transcription factor 2 binding protein)
- PIP5K1A (phosphatidylinositol-4-phosphate 5-kinase type 1 alpha)
- CMC4 (C-X9-C motif containing 4)
- GALNT10 (polypeptide N-acetylgalactosaminyltransferase 10)
- YWHAH-AS1 (YWHAH antisense RNA 1)
- SEMA3G (semaphorin 3G)
- AHDC1 (AT-hook DNA binding motif containing 1)

Decreased expression (100):
ABCB7, ABCD3, ADAT1, ADRB2, ANKRA2, APOBR, ARMC7, AVEN, BCL7C, C1orf54, CAB39, CAD, CCDC6, CCP110, CDK2AP1, CISH, CLDND1, CLEC16A, CLN6, CPOX, CRTAP, CTDP1, CTNNAL1, CYCS, DHX38,
DIXDC1, DMTF1, DYM, FBXW7, FHIP2B, FUCA1, GAB2, GIMAP6, GTF2IRD1, HACD2, HDAC4, IL4R, IRF2BP1, KCNN2, KIFAP3, KIFC1, LXN, MAEA, MAPK12, MAPKBP1, MCM10, MED4, MELK, METTL18, METTL8,
MGMT, MINDY1, MPV17, MTRF1, NDST2, NEIL3, PAF1, PAQR3, PCSK7, PDCD10, PDHX, PIBF1, POTEKP, PPIP5K2, PSME3IP1, RAD54L, RALA, RDH14, REPIN1, RFC4, RGL1, RINT1, RLIG1, RNF141, RPUSD2,
RRN3, SAMSN1, SATB1, SAV1, SKI, SLC19A2, SMARCAL1, SMNDC1, SPR, STK39, SUZ12P1, TCERG1, TEX30, TFB2M, TIPIN, TM7SF3, TRMT2A, TULP4, TVP23B, UBE2NL, USB1, VPS35L, WDR18, ZCCHC8, ZNF273
